# CFTR knockdown 96h HA1E

Organism: Homo sapiens
Source: Enrichr library L1000 Kinase and GPCR Perturbations
Set type: genes differentially expressed after knockdown, knockout, mutation or overexpression of the named gene
Resource: https://clue.io/

Up-regulated or higher (300):
A4GNT, ABHD8, ACAD10, ADRB1, ADTRP, AGAP2, AGGF1, AIP, AKAP5, ANKRD26, ANPEP, AOC2, AOC4P, AP4M1, APC2, APOC3, APOL2, ARB2A, ARHGDIG, ASIC4, ATP8B3, B2M, B3GALT5, BBIP1, BCL2,
BDKRB1, BICDL1, BMP15, BRAF, BRCA1, BRS3, BTN2A3P, BZW2, C10orf95, C19orf73, CA5BP1, CAAP1, CACNA2D1, CARTPT, CASP5, CAV3, CCDC51, CCDC87, CD163, CEND1, CEP131, CETN3, CFAP46, CHGA, CLDN14,
CLDN17, CNOT4, CNTRL, COL4A3, COL4A6, COPS7A, COQ7, CORO2A, CTDSPL, CUL7, CYP2B6, CYSLTR2, DCAF4, DIRAS2, DKK2, DLGAP2, DLK2, DLL3, DLST, DOCK2, DRG2, DSCR4, DSTNP2, DTNB, DUX4L8,
EDA2R, ELAC1, ELK4, ELL2, EML2, EMP2, ENDOG, ENPP1, ENTREP2, EPB41L4A, ERC1, ERN2, ETF1, EXD3, EXOC5, EXOC7, EXTL1, F10, FAAP24, FAM120C, FAM131A, FAM215A, FARS2, FGF20, FGF22,
FGF6, FKBP15, FUZ, GAD2, GARRE1, GART, GFM1, GIPR, GPATCH4, GPT, H2AC13, H2AC4, H2AC6, H2BC3, H4C1, HADHB, HCG9, HIPK3, HLA-DRB4, HLF, HMGCL, HNF1A, HRH2, HSPB1, IFNA14,
IGSF9B, IL3, ING4, INSL3, KCNH1, KCNIP2, KHDC4, KIAA1654, KIF16B, KIF25, KIR2DL1, KISS1, KLF17P1, KLHL18, KLHL35, KNTC1, KPNA1, KRI1, KRT19P2, KRT23, KRTAP1-1, LCOR, LGALS13, LILRB3, LOC100127972,
LOC220077, LOC440792, LOC79999, LRIF1, LRP1, MAGEC2, MAP3K20, MAPK8, MCRS1, MED12, MED7, MIP, MIR622, MKRN7P, MLLT1, MRM1, MRPL22, MRPS18B, MS4A4A, MT3, MTOR, MTREX, MUC1, MYBPC3, MYH14,
N4BP2L2-IT2, NAT8B, NBR2, NCKAP1, NCOA4, NDUFAF7, NECAP1, NEUROD4, NEUROG3, NIPBL, NPAS3, NR4A1, NUP37, OAS1, ODAD2, OLIG2, OR2B6, OR2H1, OR2H2, OSBPL2, OTOF, P2RX2, PACC1, PCDHA3, PCGF1,
PDE8B, PDPR, PDXK, PEG3, PEX12, PEX2, PLAC8, PLCB2, POLL, POM121L2, PRDM13, PREPL, PRKCE, PRPSAP1, PRR34, PSMB8, PTGIR, PTPN1, PVT1, QTGAL, R3HDM1, RAB3GAP1, RABEP1, RALGPS1, RAX,
RBP4, REPS1, RGS12, RGS7, RIBC2, RIMS2, RMC1, RNASEL, RNF17, RPGRIP1, RPUSD2, RRP9, RS1, RSL24D1, RUNX1, SAR1B, SERPINA10, SERPINB8, SHANK1, SHH, SIGMAR1, SLC22A17, SLC26A1, SLC66A1, SLC9A2,
SMG7-AS1, SMIM7, SMR3A, SOX14, SP100, SP140, SPAG11A, SPATA2L, SPG11, SPINT1, SPRY4, SQOR, SSX5, SSX7, ST8SIA5, STXBP2, TAF9B, TANC2, TBX6, TCTN1, TEX13B, TIMM44, TIMP2, TMEM160, TP53BP1,
TRADD, TRIM14, TSKS, TTC12, TUBA3C, TUBGCP2, UBE2D3, UBXN4, URB1, USP29, USP34, VAC14, VPS26C, WNT16, WSCD2, ZCCHC4, ZMYM1, ZNF14, ZNF274, ZNF287, ZNF345, ZNF430, ZNF518A, ZNF529, ZXDB

Down-regulated or lower (300):
AVL9, SYNJ2, MT1X, IRF4, SMAD7, LOC1720, TPX2, NPHP1, KLHL4, MRPL28, CD96, BZW1, RRS1, PRPS1L1, CENPO, GPR135, C10orf88, ZBTB33, PRAF2, EXO5, INSRR, ZNF391, IGFBP7, HIF3A, GABRA6,
PLXNA3, SMIM2, CYP2F1, MFAP3, ACOT7, IKZF4, RNF123, IGHV5-78, ZNF484, HTR1D, CHEK1, MEG3, PRSS3, RERE, TYMS, FAT1, AKIRIN2-AS1, ABITRAM, PIWIL1, LOC729799, DNA2, FBXL8, MDFIC, PAFAH1B2, FOXE3,
LBR, GPATCH1, ADGRV1, FABP2, MUC3A, GGCT, ITFG1, PPIB, NPY2R, SNF8, TOM1L1, PRDM16, HMGB3P1, PNPLA2, CDC7, TTLL5, FMO3, BPESC1, FAIM2, CCL24, HR44, ZNF460, PIN1P1, SSR1, CEP55,
COQ3, STUB1, EFCAB6, DIS3, ANKRD34C, C13ORF41, CRTAM, CLCN1, RNF2, HMG20A, WDR59, ZNF358, DPF2, MLXIPL, MTMR7, HCRT, PODXL2, SMARCD1, LTBP2, KIF13A, EXOSC10, ZNF23, IL36RN, ANAPC5, APOBEC3C,
DDAH1, NRF1, TOMM20, HBEGF, GJA9, SLC22A4, ASCL2, YARS2, TLL1, CYP2C9, FDPS, RGS17, CYP51A1, POU6F1, CYP3A43, BTAF1, ATP6V0A1, DCX, DAG1, PPP2CB, RAB1B, BTN2A2, QPCTL, CXCR3, UBE2D1,
GDNF, GOLGB1, KDM4A, SPATA2, PAPOLB, NFIC, EYA3, FBXO9, LCAT, CADPS, CCSER2, INVS, PARD6B, HIF1AN, SPEN, ZMIZ2, TRAV8-3, H3C7, DGKE, THRA, LOC100128640, ZNF536, SSTR1, MYCT1, ZBTB6,
PLK3, KRTAP9-9, LORICRIN, TSR3, RBMY2FP, KPNA6, OR2J2, LOC100131298, TRIM62, TBC1D10B, VWA8, CEMIP2, DDX5, ATXN7L1, BTC, CDKAL1, LOC284244, POLR1G, MS4A2, TSR1, BACE1, KCNV1, TNKS, UBE2C, PPARD,
ELOVL2, CTAGE1, CUL2, FGF18, ADAM18, IFNA8, PDC, EGLN2, MBP, IFNA6, ARSB, PPP2R5B, TUBA1A, TIGD6, RECK, ATXN3L, MSH4, BMP8B, MAFB, MYH3, BEAN1, MNX1, LRCH3, AVP, LGI2,
TSBP1, POTEKP, MCM10, TAFAZZIN, CASKIN2, BRD2, POLR1HASP, JPH2, ZBP1, CLCN4, AMELX, EPOR, RPL36A, SCNN1D, TTC33, TNP1, CMA1, SLC25A42, SEPHS1, NOX5, RFPL1, VCAN, PYGO1, ADAM10, CHRNA3,
TEX41, DARS2, KRTAP1-3, ABCB8, DNM1, TRPC5, SEC22A, VPREB1, CFAP68, TES, ELOA2, EPHA7, TAS2R10, POLR3F, TEDAR, MTA1, TJP2, HMGB1, ZNF668, CHUK, SKP2, GNGT1, BAIAP2L2, CNTNAP2, IFNA16,
PYGM, ASMT, MFAP5, SLC25A31, SLC7A5, SPINT3, IGF1R, CHRNE, MPP1, ITGA8, DLEU2, ZIC4, GAMT, E2F5, IFNA5, CHST12, PMS2P3, PRSS23, LPAL2, CGGBP1, PIK3C2G, CLSTN3, PHTF1, RNPEPL1, MAN2A2,
FKBP6, CBX3, ZNF3, CHRNB3, ZNF471, JAK3, DRD4, MED21, FNDC8, CYB5R2, OTULINL, MCAM, GNG12, DCAKD, DLG4, SOX18, GP6, ARL15, FAM163A, ZYX, CREB5, FOXD3, GATB, GNRH1, RUNX2
